Set: GSE57871 11 V 9 VORINOSTAT HUMAN
Species: Homo sapiens
Database: Enrichr library RummaGEO DrugPerturbations 2025
Study: GSE57871
Set type: genes differentially expressed after treatment with a drug or compound
Resource: https://rummageo.com/

Up-regulated or higher (1049):
AAK1, AAMDC, ABAT, ABCA5, ABCB1, ABCD3, ABHD17A, ABLIM3, ABRAXAS1, ABTB1, ABTB3, ACAA1, ACADSB, ACAP3, ACBD4, ACBD7, ACD, ACO1, ACSL3, ACSL5, ACTR10, ACVR1C, ADAM19, ADGRB2, ADGRV1,
ADPRM, ADRA1B, AFF1, AGPAT4, AGTPBP1, AHCYL2, AKAP13, AKR1C3, ALDH3A2, ALDH4A1, AMN1, AMOT, AMZ2, ANKRD55, ANKZF1, ANO10, ANXA5, ANXA6, AP1B1, AP2A1, APLP1, APLP2, APMAP, AQP3, AREG,
ARG2, ARHGAP26, ARHGAP44, ARHGAP9, ARHGEF12, ARHGEF18, ARID5B, ARL15, ARL3, ARL6IP5, ARL6IP6, ARMH4, ARRB2, ARRDC4, ASCC2, ASMTL, ATG2A, ATG4A, ATOSB, ATOX1, ATP10D, ATP13A2, ATP1B1, ATP1B2, ATP2A3,
ATP6AP2, ATP6V0A1, ATP6V1A, ATP6V1D, ATP6V1E1, ATP6V1G2, ATP7A, ATP7B, ATP8A1, AZGP1, BAIAP3, BBS12, BCAS3, BCAS4, BCL10, BCL6, BCO2, BICDL1, BIRC2, BIRC3, BLVRA, BMAL1, BMERB1, BMF, BMP8A,
BMPR2, BMX, BNIP3L, BRD3OS, BRWD3, BSPRY, C12orf75, C1GALT1, C1orf116, C1orf87, C1QL1, C21orf58, C2CD2L, C2CD4A, C2orf78, C6orf89, CA2, CACNA1G, CALCOCO1, CALCOCO2, CALM1, CALU, CAP1, CAPN5, CARMIL1,
CASTOR2, CASZ1, CCDC110, CCDC126, CCDC186, CCDC80, CCDC82, CCDC85B, CCDC87, CCDC88A, CCM2L, CCNG2, CCNI, CCNYL1, CCSER2, CD47, CD82, CD9, CDC50A, CDH15, CDK19, CDK5R2, CDK9, CDKL5, CDKN1C,
CDKN2B, CDKN2D, CDON, CDS2, CELSR2, CEMIP2, CEND1, CEP131, CEP55, CEP89, CETN2, CGB8, CGN, CHMP1B, CHMP5, CHORDC1, CHRM4, CHST11, CITED2, CITED4, CKB, CLBA1, CLDN16, CLEC16A, CLIC3,
CLIC5, CLIP2, CLSTN1, CLSTN3, CLTCL1, CLU, CMTM6, CNNM2, CNTN1, COBL, COG5, COL14A1, COL1A1, COL4A4, COMMD3-BMI1, CORO1C, COTL1, CPA5, CPM, CPNE4, CPT1A, CPT2, CRAT, CRB3, CREG1,
CRIP2, CRIPT, CRYBG2, CRYM, CTIF, CTNNBIP1, CTSB, CTTNBP2NL, CUX2, CXADR, CXXC1, CYB5R3, CYB5R4, CYFIP2, CYP27B1, CYP2R1, CYP39A1, CYP4F12, CYRIA, CYSRT1, CYSTM1, CYTH3, DAAM1, DAD1, DCPH1,
DCTN2, DCTN3, DDIT4L, DDX60L, DENND4A, DEPTOR, DHRS2, DIPK1A, DISP2, DISP3, DLL4, DLX4, DMXL2, DNAH3, DNAI3, DNAJC1, DNAJC6, DNM3, DOCK4, DPCD, DPF3, DPM1, DPYSL2, DPYSL5, DRC10,
DSTN, DYNC1H1, DZIP3, EBF2, EDN2, EEIG2, EFHC1, EFNB2, EFR3B, EGFL7, EIF4E3, EIF4EBP2, ELL2, ELOVL3, ENPP1, ENPP4, ENTPD2, EOLA1, EPAS1, EPB41L2, EPG5, EPHA8, EPHB3, EPPK1, ERC1,
ERC2, ERICH2, ERO1B, ERP44, ESAM, ESPN, ETFDH, ETHE1, EVI5, EVI5L, EXOC6B, EXT1, F2R, FA2H, FABP4, FAM107B, FAM171A2, FAM171B, FAM219A, FAM220A, FAM222A, FAM229B, FAM234B, FAM89B, FAM8A1,
FAM91A1, FBH1, FBN2, FBXO16, FBXO3, FGD6, FGFR3, FHIP1A, FKBP7, FLCN, FLNA, FLNB, FN1, FOS, FOXO1, FOXO6, FPGT, FRMD4B, FRYL, FUCA1, FYN, FZD4, FZR1, GAB2, GABARAPL2,
GALM, GALNT2, GALT, GAMT, GAREM1, GCA, GCH1, GCHFR, GDE1, GDF11, GDF5, GFM2, GFY, GIPC1, GJA1, GKAP1, GLCE, GLI1, GLIPR2, GLYAT, GM2A, GMNN, GMPR, GNAI2, GNAZ,
GNG8, GNS, GOLGA7B, GOLM2, GPR155, GPR20, GPS2, GPSM2, GRAMD1C, GRB2, GRK4, GRK5, GSTM2, GSTT2B, GTF2E2, GVQW3, GXYLT2, H1-0, H1-10, H1-2, H2AZ2, H2BC12, HABP4, HAL, HBA2,
HCN2, HDAC11, HDAC5, HDGFL2, HECTD4, HELZ, HELZ2, HERC1, HERC3, HES2, HES4, HES7, HID1, HLA-A, HLA-DQB2, HLA-DRA, HLA-E, HLA-F, HLTF, HMG20B, HOXA4, HOXB13, HOXD8, HPCAL1, HPCAL4,
HPS3, HS1BP3, HSD17B7, HSDL2, HSP90B1, HSPA12A, HYCC1, IER2, IFI27, IFI6, IFIT1, IFNGR1, IFT22, IFT25, IFT52, IFT57, IFT70A, IFT80, IFT88, IGBP1, IGF2R, IGSF3, IGSF8, IL15, IL16,
IL17RD, IL1RAP, IL34, ING1, INPP4A, INPP5F, INSIG2, IQGAP2, ISCA2, ISG15, ITGA1, ITGA2, ITM2C, ITPR2, JAK1, JAKMIP3, JPT1, JRKL, JUP, KALRN, KAT2B, KATNAL1, KCNK3, KCNN4, KCTD17,
KDM1B, KDM4B, KIAA0319, KIAA0408, KIAA0513, KIAA2012, KIDINS220, KIF13B, KIF1B, KIF20B, KIF21B, KIF3A, KIF3C, KIFAP3, KIFC2, KLC3, KLF9, KLHL4, KLHL5, KLHL9, KLLN, KMT5C, KREMEN1, KRT19, KRT76,
L1CAM, L2HGDH, LACTB, LAMB3, LAMP2, LAMP3, LAMTOR3, LAPTM4A, LARGE1, LCA5, LGALS1, LGMN, LGR4, LIFR, LIX1L, LMLN, LMNB2, LMTK2, LPCAT2, LPCAT3, LPIN1, LRP10, LRP11, LRRC1, LRRC10B,
LRRC20, LRRC23, LRRC49, LTA4H, LYST, LYZ, MAGEF1, MAGI3, MAGT1, MAN1A1, MAN1B1, MAN2B1, MAOA, MAP1LC3B, MAP1LC3B2, MAP4K5, MAPK8IP1, MAPK8IP3, MAPRE2, MAPRE3, MAPT, MARCHF2, MARK4, MBOAT2, MC4R,
MCAM, MCC, MCRIP1, MEAK7, MEGF9, MEIS3, METAP1, METAP2, METRN, METTL23, MFGE8, MGAT4A, MGST3, MIB1, MICA, MICU1, MIMS2, MISP3, MKRN1, MLF1, MLLT3, MMD, MMP10, MMP15, MMUT,
MNAT1, MOB3B, MORN3, MOSPD1, MPC2, MRI1, MRPL41, MSRB1, MSX2, MTCL3, MTHFR, MTURN, MUC3B, MXD1, MXD4, MXI1, MYBL1, MYH14, MYO6, MYORG, NAP1L5, NATD1, NAV2, NBEA, NBEAL1,
NBR1, NCALD, NCAM1, NCOA3, NDRG1, NDRG4, NEBL, NEDD4L, NEO1, NES, NEURL1B, NGFR, NIPAL3, NKD2, NKX6-1, NLRP5, NME7, NOVA2, NPC1, NPHP1, NPHP4, NPRL2, NPTN, NQO2, NR6A1,
NRBF2, NRDC, NRGN, NRN1L, NRP1, NSMCE2, NUDT18, NUDT19, NUDT6, NUMB, NXN, NXPE3, OAF, OASL, OAT, OAZ2, ODF2L, ONECUT2, OPTN, ORMDL2, OS9, OSBPL9, OSTF1, OTUB2, OTULINL,
OXSM, PABIR2, PACSIN2, PADI4, PAG1, PAIP2B, PALLD, PALM3, PAPSS1, PAQR4, PBX1, PBXIP1, PCDHGA1, PCMT1, PDE2A, PDE6D, PDK2, PDK3, PDK4, PDLIM1, PDLIM3, PDZD7, PEAK1, PECAM1, PEDS1,
PEG10, PELI2, PERP, PEX16, PGM2L1, PGPEP1, PHOSPHO1, PHYHIPL, PI4KA, PIERCE1, PIGF, PIGN, PIGU, PIK3C2B, PIK3R2, PINK1, PITPNM1, PIWIL2, PJA2, PKD1, PLA2G4A, PLAC1, PLBD2, PLCD1, PLCD3,
PLCG2, PLCL1, PLCXD2, PLEKHG6, PLEKHH2, PLEKHM1, PLPPR2, PLS1, PMAIP1, PMEL, PNPLA2, PNPLA8, PNRC1, POLK, PPDPF, PPFIA3, PPL, PPM1J, PPM1L, PPM1N, PPP1R12C, PPP1R14C, PPP1R16B, PPP2R3A, PRADC1,
PRAF2, PRAG1, PRCP, PREX1, PRIM2, PRKAR2B, PRKCA, PRKCSH, PRPH2, PRR15, PRSS23, PRSS35, PSD3, PSMB9, PTCH1, PTHLH, PTK2B, PTPN13, PTPRN, PTPRU, PURB, PXK, PXMP4, RAB11A, RAB11FIP4,
RAB31, RAB37, RAB3A, RAB3IP, RAB5B, RAB6A, RAB6B, RABAC1, RAC2, RALB, RALGAPA2, RALGPS2, RANBP6, RASA4, RB1CC1, RBM20, RCAN1, RDX, REEP1, REEP6, REPS1, REPS2, RFX2, RGS2, RHEBL1,
RHOC, RHOF, RHOH, RHOU, RIC1, RIMS3, RIOK3, RNF11, RNF128, RNF144B, RNF182, RNF19A, RNF24, RPL17-C18orf32, RRAGA, RRM2B, RSU1, RTBDN, RTL8C, RTN2, RTN3, RUNDC3B, RUNX2, RXFP4, SAMD4B,
SAMD5, SAMHD1, SAP30, SAR1B, SARAF, SATB1, SBF1, SCAMP5, SCARA5, SCG2, SCGB1D1, SCML1, SCN4A, SCN4B, SCN9A, SCPEP1, SDCBP, SDF2, SEC22B, SECISBP2L, SELENOK, SELENOM, SEMA3C, SEMA3F, SEMA4F,
SEMA6A, SEMA6B, SEMA6C, SENP7, SEPHS2, SEPTIN4, SEPTIN6, SERAC1, SERINC3, SERPINB4, SERPINB5, SERPINI1, SESN3, SFR1, SFTPA2, SFXN3, SGO2, SGPP2, SGTB, SH2D3C, SH3BGRL3, SH3PXD2B, SHB, SHOC2, SIPA1,
SIPA1L2, SIRT2, SIRT4, SKAP2, SKIC3, SKP1, SLC12A2, SLC12A6, SLC22A31, SLC22A4, SLC25A23, SLC25A27, SLC25A4, SLC25A42, SLC26A6, SLC27A1, SLC2A3, SLC30A4, SLC34A3, SLC38A1, SLC41A2, SLC45A1, SLC46A3, SLC48A1, SLC4A8,
SLC7A8, SLC8A2, SLC9A1, SLFN5, SMAP2, SMARCA2, SMIM10L2B, SMIM14, SMIM29, SMYD1, SNAI3, SNAP29, SNPH, SNTA1, SNX1, SNX29, SORBS1, SORT1, SP4, SPAG9, SPATA17, SPATA7, SPECC1, SPICE1, SPMIP3,
SPNS2, SPSB3, SPTB, SPTSSB, SREBF1, SRGAP2, SRP54, SRPK2, SSBP2, SSBP3, ST3GAL5, STARD3NL, STAT3, STIM1, STK17A, STK17B, STK24, STMN4, STON2, STPG1, STRBP, STUB1, STX11, STX7, STXBP1,
SUN1, SURF1, SUSD3, SYAP1, SYBU, SYNGR3, SYP, SYT1, SYT12, SYT5, SYTL2, TAC4, TANC1, TANC2, TANGO2, TAOK3, TARS2, TBC1D1, TBC1D16, TBC1D19, TBC1D23, TBC1D7, TBC1D8, TBC1D8B, TBPL1,
TC2N, TDRD7, TECPR1, TELO2, TENM3, TES, TESK2, TEX11, TEX14, TEX19, TEX48, TFAP2C, TFDP2, TFEC, THEM6, THRA, TIMP2, TIMP3, TINAGL1, TM7SF2, TMCC2, TMCO1, TMEM107, TMEM120A, TMEM151A,
TMEM158, TMEM205, TMEM50B, TMEM59, TMEM59L, TMEM63B, TMEM63C, TMEM65, TMEM86A, TMOD2, TMTC3, TNFAIP8, TNFSF9, TNIK, TNKS2, TOM1L2, TOX2, TPM2, TPMT, TPPP, TRADD, TRAK2, TRAPPC1, TRAPPC6B, TRPM5,
TSC22D2, TSEN34, TSPAN12, TSPAN13, TSPAN15, TSPAN9, TSPOAP1, TSTD1, TTC21A, TTLL7, TTYH1, TUBA1A, TUBB4A, TWSG1, TXNDC16, UACA, UBE4A, UBL3, UGP2, ULBP2, UNC5B, USP2, USP33, USP9X, VAT1,
VGF, VIM, VKORC1, VMP1, VPS13B, VPS13D, VPS29, VPS39, VPS41, VTA1, VWA5A, VWA5B2, WASHC4, WASHC5, WBP1L, WDR19, WDR26, WDR44, WDR47, WDTC1, WIPI1, WNT9A, WWC1, XIRP1, XPR1,
YIPF1, YJU2B, YPEL3, YPEL5, ZBTB10, ZC3H10, ZCCHC12, ZCCHC24, ZFAND6, ZFP36, ZFYVE1, ZFYVE28, ZHX3, ZMAT5, ZMIZ2, ZNF277, ZNF350, ZNF365, ZNF385A, ZNF417, ZNF608, ZSWIM6, ZSWIM8, ZZEF1

Down-regulated or lower (1579):
PHF19, SLC20A1, DPF2, SMAD1, PRPF39, CDK2AP1, NME6, ERVMER34-1, DHODH, RNF14, ANAPC1, SLC7A6, TUBB6, GTF3C3, GTF2H1, SORBS3, DSCC1, ARTN, TMED1, PCBD1, TOR3A, URB2, RNF2, TIPIN, CCDC86,
PPA2, SENP6, RBM22, TIA1, CKS1B, SUMO2, CCDC22, IPO5, TRMT6, PHF2, LYPLA1, RNPS1, SYDE1, POLR3B, KDM2B, RPN1, ZNF786, POGLUT3, SCO1, HMGA2, DCPS, DHRSX, SZRD1, PEF1, RNF103-CHMP3,
FKBP4, CDX2, SNRPA1, ARHGAP1, GCFC2, POLE4, THOC7, UBE2R2, NPM1, LAD1, SRSF8, COMTD1, SMARCAD1, USP1, KAT7, DCTPP1, MRPL15, SUN3, KEAP1, MYD88, PUS1, NSMAF, RIN3, LSM14A, COLGALT1,
PRNP, MRPL24, TNFRSF10A, GRK2, PSMG3, MALL, COA3, FBRSL1, F12, HNRNPDL, NDUFAF6, BTN3A3, CLN6, DDX6, M1AP, DNAJB12, DARS2, LRRC41, MRPS22, NCKAP1, MEMO1, BTBD6, ARMC6, PTS, ZC3HAV1L,
DYNC1LI1, VPS33A, SLC7A5, LIN9, EXOSC2, RBM7, TNFAIP2, TOB2, WDR82, QTGAL, MLPH, BARD1, SPINDOC, EOGT, PMEPA1, CENPV, MAP3K4, GTF2H3, NUP54, ANP32B, PROM1, TIMELESS, POLR2D, ZBTB2, MRPL42,
PAICS, AIFM2, COPS2, CYB5R2, MDM2, DIMT1, EBPL, MRPL12, ABHD14B, MRPL54, SLC25A19, TMPRSS4, YWHAH, UBE2K, HOXA11, SLC29A1, TMEM62, TAF4B, EARS2, TYRO3, SMG5, PPIF, FBXW4, ZNF628, E2F8,
NSG1, PUS7L, MRPL1, AK4, NAE1, SLC17A9, TXLNG, CASP3, PIGY, YDJC, DHX35, SPRYD4, TXN2, BRIX1, MGAT4B, DMAC1, ZNF629, MSANTD3, C1orf216, RTCA, UXT, TP53, SLC25A38, ATP11C, ASAH2B,
TUBA1B, ST7L, AKR1B10, PKNOX1, NFIX, MARVELD2, PLOD3, SLC12A8, WIZ, PTDSS1, PKP3, EEF1B2, PCBP1, POLA1, MAP2K7, SLC5A6, TLK1, SOCS6, CRACR2A, HS6ST2, IARS1, DDX1, SETDB1, PA2G4, FOSL1,
PUDP, ADAM9, RPAP2, FBXL3, ARRDC2, MTX1, KPNA3, UBE2N, GLMN, MRPS5, CAMKK2, PRMT3, SCARB1, ITPRIPL2, VPS35L, HNRNPR, MCM6, LMNB2, CPSF2, TIMM50, MANBAL, TMEM43, CAPN15, SETD7, RPF2,
NDUFS3, CCDC117, PON2, FAM171A1, KBTBD2, MGST2, ZNF689, NIP7, INTS6, ADCY8, HNRNPK, PLK4, BDH1, SMARCD1, PRMT1, ZBTB1, RBM38, PANK1, INTS14, CARM1, PDE4B, CTSC, BUB3, ZXDA, SLC25A15,
PRELID3A, HNRNPL, ECHDC1, UQCC1, ATIC, MVB12B, ANP32A, DNAAF5, METTL8, TIMM44, LETMD1, CBFA2T3, CTHRC1, HHEX, TP73, EEF1A1, WDR6, NDUFA6, HOXB7, EXOSC8, CACYBP, NCS1, RBM26, KIF22, BTBD1,
DCTD, PSMC3, KHSRP, HEATR1, MROH6, CYREN, DDN, KANSL2, SMIM7, RBM39, BICRAL, UAP1, HOXB4, ANKRD40, CYB561, NONO, TMEM64, SYPL1, SACK1B, MRPL23, CDV3, RPL21, AKT1S1, NPRL3, SIAH1,
WDR74, NCDN, SLC35F2, ORMDL1, BYSL, XPO5, THOC5, RAVER1, EMP3, PNO1, CNPY3, TMEM184A, STT3A, NUTF2, HNRNPU, MCMBP, XPO4, NEIL2, SRSF3, COA6, PARVA, E2F4, RNASEH2B, ATXN7L2, TTC27,
NAF1, NUDT21, GRPEL1, POLR3E, UBE2D3, DEDD, ALYREF, NANOS3, SLC16A1, MED4, HSPE1, CTDSPL, PCGF1, NUP188, PRCC, PPRC1, CHURC1-FNTB, ABRAXAS2, MPHOSPH10, HCFC1, FBXO5, CHST14, HACD3, PRDM11, RNASEH1,
COG7, TAPT1, URGCP, PTPN9, SLC1A3, SMARCC1, GFM1, KRR1, VPS52, TOR1AIP1, PNPT1, TM9SF3, NSUN5, VSIG10, ZNF428, ZNF76, ZDHHC4, RPS6KA4, ZNF33A, SH3TC2, RCC1, LANCL2, HSPA9, AGO2, PTBP1,
NOB1, ODR4, IL15RA, MRPL21, SRRD, SPATS2L, LRSAM1, PKN2, ORC6, DPP7, SLC27A2, MCPH1, PHB2, BCL7A, MRPS7, RSL1D1, THAP12, PEMT, SNRPB, SRPRB, G3BP1, UBL4A, SNRNP40, AMPD3, MTREX,
ZC3H7B, RRP15, GNL3L, RWDD3, LMNB1, UTP25, RIOX2, PPAN-P2RY11, WDR5, UBE2L3, PPIL1, CRPPA, VPS36, KAT2A, LAP3, HIGD2A, GTF3C6, FUCA2, NELFCD, POLE3, ZNF518A, PBDC1, ZMYND11, ZNF74, SERPINH1,
DCLRE1A, WDR43, SNU13, MKX, C1QBP, KLHL42, TWF1, TEX264, PABPC4, HTATIP2, FIZ1, SSRP1, TSEN15, SACK1H, BCLAF1, RCN1, TMEM170A, FAM217B, NDC1, NUCKS1, THOP1, ABCC4, MOB1A, SPCS3, TNFRSF18,
USP7, DHX37, SHLD2, FMC1-LUC7L2, ZNF644, DTD2, CHRAC1, FNTA, LZTS2, C1orf174, ALKBH3, NOD1, SRSF2, YAP1, ALDH18A1, RBBP4, NRDE2, ISCA1, ERH, ZNF639, ATP9A, NOL11, USP32, HMGB2, YRDC,
ZNF48, IFNGR2, DUSP11, MRPL3, PSMD7, GBE1, CHST3, XPOT, SLC30A6, TIMCC, NMI, FAM20C, PALB2, GEMIN5, DNAJC7, NDST1, TLK2, CAVIN3, ARL14EP, RAB3GAP1, ARL5A, TNPO1, DTX3L, NCSTN, AGK,
SRP72, TIMM21, POLR1D, POMGNT1, FXN, AURKA, RBM5, NT5C, CAPN2, STK39, KARS1, QRSL1, NIT2, MTFP1, MAP4K4, ZMYND8, CFAP97, NSMCE4A, PWP2, MAP3K20, MAPKAP1, HSPD1, USP13, NUP35, SEH1L,
SMIM11, URI1, ZFAND1, BRPF3, KRI1, MIB2, NIPAL2, MAD2L1, HOXB8, ARPP19, RUVBL1, NADK2, PDCD7, TRMT61A, PTPMT1, PSMA1, YWHAE, EEF2KMT, GPN1, CTPS1, TFAP4, NELFA, SEMA4C, UNK, LTBR,
RIOK2, UBXN8, LUC7L2, UTP6, MAZ, PLPP2, U2AF2, IL17RB, SFXN5, VDAC1, PDCD2L, NCBP3, ETS2, ZNF384, CPSF7, RHBDD3, TBL2, EEF1AKMT3, TOMM6, TYMS, GTF3A, DDX39B, NIPSNAP3A, TUBB, TMEM109,
TEN1, TDP1, PTER, ACIN1, RGS19, PMF1-BGLAP, PAGR1, ZNF618, PLAU, TWNK, COX10, BOK, ZBTB14, CYP20A1, PAK1IP1, LRIG3, LSM7, LTAP1, EMG1, ATXN2L, CHCHD10, P3H3, NMT1, GTF2I, ACOD1,
SMARCB1, MAL2, NUP50, EED, USP45, MRM1, NDUFS2, SYNE4, PPP3R1, CRLS1, ZNF696, PRPF38A, TMEM201, MTMR2, SNRPF, HMGB3, TRPM2, MTIF2, GHITM, DERL2, TGIF1, MAPK12, SCAF1, PSTK, FANCI,
PALS2, CCNA2, TBL1X, DDRGK1, PGGT1B, POGK, PRR3, PTRHD1, PGAP4, BMAL2, CCNT2, RXYLT1, UBE2Q2, EREG, ELOA, PARP4, SRP9, NLN, PHLDB2, RNF220, BLTP3A, CSE1L, FRMPD2, COPZ1, HNRNPAB,
ZBTB8A, PPP1R14B, SLC25A26, METTL1, WSB2, GSTO2, PRG2, LRP12, TOMM40, CRTAP, GOLPH3, EIF4ENIF1, IRAK1, RBX1, ZBTB35, PDCD5, UFC1, DMKN, YJU2, TOR4A, NUP155, ATXN10, HNRNPUL1, SLC25A32, OTUD6B,
SUGT1, DEK, WDR13, G2E3, PARP14, PNPO, MAPK13, CTDNEP1, SMNDC1, DMAC2, BORA, PLAGL1, PSAT1, TELO2, DHX30, RUFY1, DTYMK, TFCP2, PRDM4, CKAP4, SLC3A2, MMADHC, AK2, NHEJ1, RBM3,
EEF1AKMT1, PELP1, MED17, STAG2, SLC18B1, IMP4, DNAJC5, TRIM65, TFDP1, PBX2, CRKL, CC2D2A, RNF149, PAIP1, SSBP4, ZCCHC3, PTPN2, HDAC7, RAMP1, STRIP1, MDFI, LSM6, THAP4, SRSF7, NFYC,
CUL4A, CAV2, PCIF1, SUPT16H, RPL22L1, KCTD15, AKAP8, PPP5C, EIF4G2, RRP12, NDUFS6, HPRT1, P3H4, ING5, ALG5, LPAR1, FAM169A, HECTD1, POLD3, SMG9, MRTO4, MARVELD1, AUP1, MRPL49, PPCS,
ZNF787, SPRY4, SLC16A9, UBE3A, RACK1, UBE2Z, CTBP1, ZNF574, IPO7, FERMT1, ATN1, TMX3, RPS10-NUDT3, STRN4, QSOX2, HOMER3, WDR45B, HNRNPA1, OGFOD3, CDT1, WNT10B, IRX4, BORCS7, SLC7A11, DUSP9,
EPHX4, NOP16, TFAP2E, TBL1XR1, VRK1, ZBTB24, TMEM268, GEMIN4, RLIG1, TATDN1, ABCF2, WBP11, CHCHD4, ABCF1, TARBP2, MYO19, RPL4, IVD, ISY1-RAB43, CDKL1, CARD16, NAA50, SLC10A4, HOXA10, NVL,
SMIM44, MTBP, PLD6, QDPR, SCARA3, QSER1, MLXIP, CLPP, GNL3, MTHFD1L, KCNQ4, CD44, MRPS16, ZC3H11A, EIF2S2, AFG3L2, RRP1B, NSD1, GRPEL2, OBI1, LOXL3, RPUSD4, CAPZA1, CUEDC1, SMIM13,
NOC3L, NFKBIA, DDX56, ENO1, LONRF1, TAF1D, TIAL1, PATZ1, TCF25, LDHB, S100A2, COMMD7, MTPAP, ZC3HAV1, TEAD2, NDUFV2, PGAM5, RABEPK, NOL3, GADD45GIP1, TAF1A, KANSL1, UHRF1, SMPDL3A, ZMPSTE24,
VAV1, HASPIN, ITPA, XRCC5, NFXL1, PARVB, PSTPIP2, EIF4E, RPRD2, RFC3, EIF2D, SRC, RPP40, CCDC6, UBIAD1, ADCY7, HMBS, DNA2, ADI1, SINHCAF, SLC38A5, NUDT15, NGRN, ETV4, TMEM258,
DEGS1, DUS2, EXOSC7, POLR1H, GCSH, LDLRAD3, COMMD10, DNAJB14, FZD6, CCNQ, NAGPA, FBXO6, PSMG4, PRDX4, SDR42E1, SLC38A1, IVNS1ABP, ESD, TM9SF4, MRPL39, DTD1, PDSS1, ATF5, CHD1L, KDSR,
PTGES3, SSBP1, MLKL, SENP1, RYK, MRPL35, NDUFB4, STOML2, MRPS35, TRUB1, MTHFD1, EEF1AKMT2, NUP88, TMEM97, DPEP3, E2F5, TRIM14, CLCC1, KCTD1, BID, ZBTB39, GDNF, ZCCHC10, MSL1, GARS1,
ZFX, KIRREL1, CSNK1A1, CARD8, MTA3, PGAM4, FBXO30, CANX, IMPDH1, TFB2M, MCM7, ETF1, LSM5, AADAT, GINS3, UNG, INTS3, KCMF1, YARS2, ANXA3, NMD3, ZNF236, TOR1A, SLC7A1, TRIM13,
MRPL45, IL32, FBXO41, GNB1, TRA2B, CCDC43, SCRN1, AXL, CFLAR, FAM13A, CCND1, SORD, HDDC2, MRPL41, QTRT2, DDX54, LRP3, METTL5, TMED5, PSMD5, CEP20, CSNK2A2, B4GALT3, DRC8, C11orf68,
TBC1D30, SPTBN2, HRNR, FNBP4, COCH, ELP6, NT5DC2, TSLIG3B, FADS2, MESD, HNRNPF, PCCB, TCHP, HIPK3, MICOS10, UTP11, NASP, MAP3K6, SNX9, SMYD2, TSR1, DUS3L, MCRS1, TRMT2B, TET3,
FBXO22, KAT5, PRMT2, VRK2, MPHOSPH6, RBMX, BHLHA15, DHX33, ALG8, AGPAT3, NARS1, NT5C3B, DESI2, CCDC149, OTUD4, HJURP, DDX28, TNK1, MED24, TXNL4A, BRD1, DCP1A, WDR12, PITX1, CCT3,
ATRX, ADSS2, PLK1, EIF4B, OGFRL1, ANKRD44, PPP1R8, CNOT7, CNDP2, C8orf33, AASDHPPT, EMILIN2, BUD13, CDC42SE1, BEND3, NXT1, HNRNPD, WDR4, MBD4, TRIM7, CENPM, REEP5, MLLT10, LRR1, SF1,
TRIB3, ADSL, ANKH, SLC9B2, PTPN23, LRFN1, CCDC138, GINS1, HSBP1L1, TIMM13, SUCLG2, SLC36A4, COA7, PLAGL2, NLE1, ST20-MTHFS, PPP4R3A, MYO1E, BIRC5, NAA15, CTSZ, PSMC1, EIF4A1, GOLM1, UTP20,
UMPS, ADAP1, FARSB, ATE1, ARID1B, IDE, USF2, ALG1, PTGFRN, PCNP, TIRAP, GFER, TRIP6, ZBED1, RCC2, SMOX, RRP7A, CCT6A, ADGRF1, LARS1, ERLIN1, PRKAR1B, SYNCRIP, MRPL11, LETM2,
WDR36, MFAP2, MRPL9, PDCD2, MANEAL, TMCO4, THUMPD2, GPD2, MCM5, LRFN4, TSPAN14, RBMS2, UBE2E1, COPS3, PRKACB, MTHFD2, JADE2, DUSP12, MRPL58, EVA1C, ZNF777, ADPGK, CENPN, NUBPL, TM4SF18,
CEBPZ, PSMC5, ZBTB12, BOD1, EEF1A2, NAA25, DENND2D, DOHH, SFXN1, DOCK1, NUP62, KLHL15, ATL1, PLP2, LRP8, MAPK6, PYURF, ADRA2C, ZMYM3, CHDH, ZNF114, BANF1, SLC43A3, SMYD5, MCM9,
EPCAM, MORF4L1, LYAR, KPNB1, RCHY1, TIFA, FBXO17, ESF1, DPH7, XXYLT1, NME1, PEX14, CERS2, HAUS1, MAPRE1, OCIAD1, NDUFAF4, C11orf58, ISOC1, ZIC5, DKC1, GMPS, RAP1GAP2, SP100, TOPORS,
NSUN4, BEGAIN, MACROH2A2, SPAG7, PLIN2, TFR2, TNRC18, PRR22, HP1BP3, CLPB, CDK4, H2AZ1, CDC16, HMGN2, GRID1, PHKA1, CTDSP1, RPL7L1, U2AF1, CHST15, PPIA, ZBED5, TLE5, MEPCE, GLUL,
RBM8A, TMA16, TXNDC15, ELF4, SOCS3, MTERF3, SLC25A24, MYBBP1A, SRPRA, CNOT9, RIN1, PSMB2, SNRPD2, PRDX3, MPDU1, CISD2, NTSR1, HAUS6, ENTR1, AGPAT5, PSPC1, PPT1, TRAF3, UTP4, POLDIP3,
HDGF, MTMR1, BAG1, PSMD11, HOXB9, COX20, TARS1, TMEM87A, CTNNB1, RRN3, E2F3, CLEC7A, TXNDC5, GAR1, GPATCH4, MRPS27, TRIP13, ADAP2, DARS1, CTPS2, NFKB1, TMEM178A, ADGRA3, ITGBL1, DCAF1,
DCTN4, LSM12, EPRS1, MAPKAPK5, NUDT3, VBP1, BEX3, CUL5, CNBP, RAB43, GART, ERGIC2, FANCA, MICALL1, SRMS, DNAAF2, PDCL3, ZNF704, PNISR, IFRD1, SLC19A1, CASP8, C1orf122, ZFP64, TMEM33,
MAN2A2, SCAMP4, TMX2, RABEP2, NAAA, MTCH2, MRPS15, DAZAP1, METAP1D, SEPTIN8, TOMM5, ADAR, MRRF, BAG2, MRPL48, ZNF282, AKT2, SNAPC5, EPC1, RCC1L, HNRNPA3, NAP1L1, POLR1B, RFK, PSPH,
EHMT1, MMP14, TAF9, REPIN1, STEAP3, DERL1, ENOSF1, PRDX5, DNAJC11, PPID, ATRAID, ZNF16, B4GALT2, N4BP2, TNIP2, UBE2D4, NOL9, RNASE3, RRM1, ZC3H7A, VPS72, ABCB10, WDR75, SLC29A2, KCTD3,
MALT1, GTPBP6, DPH5, MRPS2, NOP14, ADH5, CSK, STK26, XBP1, PYM1, RBBP8, ECPAS, DIS3L, NDUFS1, CBFB, ASPSCR1, CAV1, PWP1, TMEM9B, POLR1G, BUB1B-PAK6, RANBP1, DEAF1, LRRC8D, UBTF,
ZNF532, SLC9A3, PUM3, CLNS1A, UGDH, MLLT6, CCNB1, SET, HINT1, CCT4, NACC2, COMT, PHF11, SMAGP, EMB, DDX11, POLDIP2, HDHD5, RPTOR, PES1, RNF6, USP22, GNG11, RNF135, ODAD2,
FLII, MIS18A, UNC50, SLF2, TRMT5, OXA1L, PSMB6, PCBP2, POMK, PSD4, ALG3, SH2D4A, TLCD3A, HOXB6, TOMM22, RTKN, PUF60, DDX51, TMEM39B, CMPK1, PLCB1, CLINT1, ALPK2, MRPS25, JPT2,
SREK1IP1, GPAT2, ANKMY1, TYW3, PUS7, YBX3, METTL17, TMPO, DDX18, PCGF6, SPG21, SUZ12, DBNDD2, ZPR1, BTBD7, ITPRIPL1, ZNF219, PIGW, UBE2D1, MRPS18B, CMTM3, CUL1, TRIM47, UBQLN2, B3GALNT1,
CAPRIN1, LETM1, PSMA4, UBE2C, ABLIM1, PCDHB16, ZCCHC4, NEIL3, DMTN, SPCS2, RPIA, DELE1, RPL7, CPNE2, AVEN, CABLES1, MOB4, USP24, P2RX5, TMBIM1, PABPN1, MIX23, MRPL47, MARVELD3, TGFBRAP1,
SERBP1, PARK7, NAA60, CSNK1D, CYP51A1, EXOSC10, L3MBTL2, DENND11, DDX3X, WEE1, DUT, GUF1, MRPL19, ZC3H12C, MGRN1, SRSF10, RPL6, RAN, ABHD17C, SF3A3, FASTKD2, SLC25A3, MID1IP1, TTLL12, MTX3,
WDR3, SPPL2A, METTL16, SDF4, TDG, HYLS1, RPS4X, NIPSNAP2, SLC25A13, TMEM216, HMG20A, EIF3J, RIPK1, DERA, RNF138, SYK, CCDC59, ILF3, ZFP91, CCNI, MAGOHB, B4GALT5, NR2F2, DPH2, SFXN4,
RPS23, RBM47, MRPS26, MIER3, STAT6, NR1D2, CSDE1, FAIM, SMARCE1, EIF4G1, MCM3, SUV39H1, NIFK, ENOX2, EIF3B, USP21, SHISA5, IFRD2, CBX3, XPO7, CIAPIN1, ABCC2, PSMB5, SF3A1, ADCK1,
SOAT2, SNRPE, SMIM15, TOP1MT, NFE2L2, CCNY, RTRAF, SEC14L3, UBE2J1, SNX5, PHF5A, NACA, FAR2, COIL, MGST1, TMBIM4, HNRNPH3, NAT10, CCDC102A, NOP58, SLC35B4, EIF3M, AIMP1, FAM216A, IFIT3,
CCT5, ITGB5, TGOLN2, DDX47, KLK6, ABCE1, MTRFR, SEPHS1, UCK2, ATAD1, POLR3C, MOCOS, DLG5, PARL, EWSR1, TOE1, SEC61A1, TRMU, ANAPC15, EIF3E, SRI, MARCHF6, TACR1, YARS1, NPEPL1,
FAM120A, FOXM1, EI24, VANGL1
